Organism: Mus musculus
Source: Enrichr library Gene Perturbations from GEO
Set type: genes differentially expressed after knockdown, knockout, mutation or overexpression of the named gene
Resource: http://www.ncbi.nlm.nih.gov/geo/

Up-regulated or higher (354):
Aass, Abcb4, Abcc3, Abcd3, Acaa1a, Acaa1b, Acly, Aco2, Acox1, Acsl5, Actb, Actg1, Adh1, Adh5, Adipor2, Afm, Agt, Ahcy, Ahcyl1, Ahsg, Aifm1, Alas1, Aldh2, Ambp, Amfr,
Amy1, Ang, Apcs, Apob, Apoh, Arpc2, Tat, Atf5, Atp5f1a, Atp5mj, Atp6v0c, AW112010, B2m, Bhmt, Bhmt2, C3, C4a, C4bp, C9, Ca3, Ca5a, Calm2, Cat, Cd1d1, Cd74,
Cdo1, Ceacam1, Cebpa, Cebpb, Ces1c, Cfh, Cfhr1, Cfhr4, Cfi, Chchd10, Cideb, Clec4f, Clu, Cnn3, Col18a1, Comt, Copa, Copb2, Cp, Cps1, Cpt1a, Csad, Ctnnb1, Ctsz, Cyb5r3,
Cpn1, Cyp1a2, Cyp2a12, Cyp2c38, Cyp2c39, Cyp2c50, Cyp2c70, Cyp2d12, Cyp2d26, Cyp2f2, Cyp3a13, Cyp3a25, Cyp4a10, Cyp4a14, Cyp4v3, Cyp8b1, Dhrs3, Dmgdh, Dnaaf10, Dnaja1, Ece1, Eef1a1, Eef2, Lbp, Ei24,
Eif2s3x, Eif3c, Eif4a2, Elovl5, Ephx1, Ephx2, Epn1, Errfi1, Ethe1, F11r, F12, F2, F5, F7, F9, Fads1, Fah, Fam120a, Fbxo21, Fdft1, Fdps, Fgb, Fgg, Fggy, Fkbp1a,
Fmo1, Fmo3, Fpgs, Furin, G6pc1, Gabarap, Gapdh, Rgs16, Gjb2, Glmp, Glo1, Gm11847, GM19491, Gm6570, Gnai2, Gnas, Gne, Gng5, Gorasp2, Gpi1, Grhpr, Grina, Gsk3a, Gspt1, Gstm1,
Gstm3, H2-D1, H2-K1, H2-Q7, H3f3b, H6pd, Hal, Hamp, Hao2, Hc, Hdlbp, Herpud1, Hgfac, Hibadh, Hmgcs1, Hmgcs2, Hmgn1, Hnrnpa2b1, Hp, Hpn, Hsd17b11, Hsd17b4, Hsp90ab1, Hsp90b1, Hspa9,
Hspd1, Dap, Id2, Idi1, Ifitm3, Igfbp4, Igkj1, Iigp1, Ilrun, Inhca, Itgb1, Itih1, Itih2, Itih3, Itih4, Itm2b, Jund, Kdelr1, Krt8, Lamp1, Lamp2, Lcat, Ldha, Ldlr, Lgals9,
Lipc, Lpin1, Lrg1, Lrp1, Ly6e, Lypla2, Marchf6, Masp1, Mbl2, Mia2, Mmut, Mrfap1, Msmo1, Mst1, Mt1, Mt2, Mug1, Mug2, Mug3-ps, Naa60, Nav2, Ndfip1, Ndufa13, Ndufa5, Ndufs2,
Nherf1, Npc1, Npm1, Hrg, Nucb1, Oat, Otc, Pabpc1, Pah, Papss2, Pcbp1, Pcbp2, Pcyt2, Pdcd4, Pdia3, Pdia4, Pgm2, Pigr, Pipox, Pja1, Plg, Plin2, Plk3, Plpp3, Ppp2r5a,
Prdx6, Prkar1a, Proc, Psen2, Psmd11, Pter, Ptges3, Ptma, Ptms, Ptp4a1, Pzp2, Rab11b, Rab18, Rac1, Rbbp7, Rdh11, Rdx, Reep6, Rgn, Rmnd5a, Rnasek, Rnf10, Rpl21, Rpn2, Rps26,
Saa2, Sardh, Scarb1, Scd1, Sec14l2, Sec16a, Sec61a1, Selenbp1, Sephs2, Serinc3, Serpina10, Serpina1a, Serpina1b, Serpina1c, Serpina3m, Serpina3n, Serpina6, Serpind1, Serpinf1, Serpinf2, Serping1, Sfxn1, Sidt2, Slc10a1, Slc25a15,
Slc25a39, Slc27a2, Slc27a5, Slc2a2, Slc35d1, Slc38a4, Slc67a1, Slc6a13, Smoc1, Snx3, Sod2, Sqstm1, Srebf1, Stmp1, Suclg2, Sult2a2, Sult3a1, Surf4, Tab2, Tcn2, Tfr2, Tlcd4, Tle5, Tmed7, Tmem176a,
Tmem176b, Tmem97, Tpi1, Tpmt, Tpp1, Trim28, Trp53inp2, Tspan12, Tspan31, Ubb, Ube2l3, Ube2r2, Ubl5, Ugdh, Ugt1a10, Ugt2b34, Uox, Upp2, Uqcrb, Uqcrc1, Vkorc1, Vtn, Wbp1l, Ybx1, Ywhab,
Ywhag, Ywhaz, Zdhhc9, Zfp36l1

Down-regulated or lower (246):
A430005L14Rik, Acadm, Akr1c6, Alb, Apoa4, Apoa5, Apoc1, Apoc2, Apoc4, Arf5, Arg1, Asgr1, Atox1, Atp5c1-ps, Atp5f1c, Atp5f1e, Atp5mk, Atp5pf, Atp5po, Atp6v0b, Atp6v1g1, Btf3, Bud31, C8g, Calm1,
Cbr1, Cct4, Cd1d2, Cela1, Chmp2a, Ciao2a, Cnpy2, Coa3, Cox17, Cox5b, Cox6a1, Cox6c, Cox7a2, Cox7b, Cox7c, Ctsh, Cyc1, Cyp2a5, Cyp2c67, Cyp2d10, Cyp2e1, Cyp3a11, Cyp3a16, Dbi, Dctn3,
Dctpp1, Ddt, Dhrs4, Dio1, Dscaml1, Dstn, Dynll1, Echs1, Elob, Elof1, Erh, Esd, Etfb, Fabp1, Fbp1, Fga, Fmc1, Fth1, Ftl1-ps2, Fxyd1, Gch1, Gcsh, Gjb1, Gm10221, Gm11353,
Gm15772, Gm3724, Gnmt, Gpx4, Grpel1, Gstp1, Gstt2, Gstz1, H2bc4, H3c14, Hbb-b1, Hbb-b2, Hebp1, Hgd, Higd2a, Hint1, Hk1, Hmgcl, Hsd11b1, Hsd17b10, Hsd3b7, Hspa8, Hspe1, Inmt, Bri3,
Krtcap2, Lactb2, Lect2, LOC100048884, Lypla1, Map1lc3b, Mgst1, Mien1, Mir686, Mpc2, Mrpl12, Mrpl28, Mrpl34, Mrps17, Mrps24, Msrb1, Mtch2, Mup3, Mup4, Mup5, Mup7, Nat8f1, Ndufa11, Ndufa7, Ndufa8,
Ndufb10, Ndufb11, Ndufb2, Ndufb3, Ndufb6, Ndufb8, Ndufb9, Ndufc1, Ndufs6, Ndufv2, Nit2, Nop10, Oaz1-ps, Orm1, Orm2, Ostc, Pgk1, Pgrmc1, Phyh, Plbd1, Pnp, Pomp, Pon1, Ppia, Ppib,
Prdx1, Prdx5, Prdx6b, Psma3, Psma5, Psma6, Psma7, Psmb1, Psmb3, Psmb5, Psmb6, Psmc6, Psmd13, Psmd14, Psmd4, Qdpr, Rab5if, Rack1, Ran, Rarres2, Rnase4, Rpl10, Rpl10a, Rpl13, Rpl13a,
Rpl19, Rpl27a, Rpl27a-ps4, Rpl3, Rpl34, Rpl36, Rpl37a, Rpl41, Rpl5, Rpl6, Rpl7a, Rplp0, Rps10, Rps11, Rps16-ps2, Rps18-ps6, Rps19, Rps2, Rps23, Rps24, Rps3, Rps5, Rps6, Rps7, Rpsa-ps10,
S100a10, Sar1b, Sdhb, Sdhd, Sec13, Sec61b, Selenof, Selenot, Serp1, Serpina1e, Serpinc1, Slc22a1, Slc25a17, Mup1, Slc37a4, Smdt1, Snrpd2, Ssr3, Swi5, Tango2, Tdo2, Thrsp, Timm13, Timm23, Timm8b,
Tmem126a, Tmem14c, Tmem205, Tmem208, Tomm5, Tpt1, Tspo, Ttr, Tuba1b, Tuba1c, Txn1, Ubc, Ufc1, Ugt2b5, Uqcc2, Uqcr10, Uqcr11, Uqcrc2, Uqcrh, Uqcrq, Wfdc21

Gene set: Abca1 Heterozygotic knockout (Abca1+/-) mouse GSE614 sample 1293
Study: GSE614
